# CPC007 HT29 24H-k784-3187-10.0

Organism: Homo sapiens
Source: Enrichr library LINCS L1000 Chem Pert
Set type: genes differentially expressed after treatment with a drug or compound
Resource: https://clue.io/

Up-regulated or higher (143):
LSM14A, HDC, APEH, CXCL11, CD93, CDC40, XPNPEP2, PCCB, ANXA2P2, HAUS5, INVS, MAP3K7, GFI1, AKR1C2, ASPN, CCR9, CGGBP1, GALR2, ENDOU, CNMD, CDHR1, EIF3J, ITIH4, PYY, KCNK5,
HLF, KBTBD2, DCAF11, ANKRD12, KIAA0753, HSP90B1, ALG12, STUM, CYLD, ERAP1, C11ORF48, BRD3OS, DTNA, SMC1A, PKP3, TLL2, AKIRIN2-AS1, VWA7, ERLIN1, HLTF, A4GALT, MBNL2, DSTNP2, DICER1, SH3BP5,
CCL25, WSB1, CAV2, DDX31, HOXA11, ERGIC3, CCHCR1, EDA, CLCN3, DDX18, CCT8, DLEC1, OGT, FAM234B, PHGDH, RNF34, NRXN2, LYRM1, CAPZA2, ARHGAP19, PMM2, FDFT1, DNMT3L, ARL2BP, GNA15,
CRBN, NPAT, ADRA1A, EPN2, EDEM3, RTN3, CACNB2, PTK2B, NR3C1, DCAF6, HEBP1, BAZ2B, ARHGAP22, COL1A1, ABCA1, TM9SF2, HTR5A, ESR1, MIS18A, APOE, ACTG1, CEP76, TIMP3, MARS1, CCKAR,
RFC5, FN1, APOB, APMAP, AHNAK, IL17RC, IL16, NOX4, HSPG2, BLTP1, HAVCR1, DNAI2, AKR1A1, GJB5, COX7C, HSPH1, TRAPPC11, CCDC106, FAM53C, EP300, CD81, AASS, AKT3, TRAP1, CAPG,
NPM1, CAPN10, NPHP4, CMAS, DKK3, ARHGAP28, PTGES, RAC2, BNC2, ATP2B3, ANXA2P1, TBC1D1, CENPI, ARHGEF3, ERG, LAMB4, MPC2, INPP5D

Down-regulated or lower (189):
AAK1, ABCC6, ABHD17A, ACOT7, ACTB, ADAM3A, ADAM5, ADCY1, ADCY2, ADCY9, ADGRB3, ADGRE3, ADI1, ADK, AGGF1, AKR1C1, ALAD, ALDH3B1, ALDOA, ANKHD1, ANKLE2, ANXA3, ARHGAP35, ARIH2, ARL1,
ARPP19, ARSB, ARSL, ASB1, ASGR2, ASTN1, ATF4, ATN1, AURKA, AZI2, B4GALT1, B4GALT4, BAHD1, BBLN, BCAP29, BCAR3, BRCA2, C14orf93, C22orf31, C6orf120, CABP1, CACNA1I, CACNG1, CACNG2, CALM3,
CAPNS1, CASKIN2, CCDC121, CCL18, CCL22, CCNC, CCNT2, CCR10, CCR4, CCT7, CD55, CDC16, CDC25A, CDK10, CDKL5, CENPN, CEP57, CES3, CHKB, CHL1, CHML, CHST3, CIAO3, CISD1, CLEC1B,
CLEC5A, CLPP, CLSTN1, CMAHP, CMPK1, CNOT4, COASY, COL1A1, COL4A6, CPNE3, CPSF7, CREBBP, CRYAB, CRYZ, CSNK1G1, CTNNA1, CTNND1, CTTN, CYP1A1, DAXX, DDR1, DDX17, DEGS1, DHRS7B, DOT1L,
DPT, DTNB, DYNLL1, EBP, EFCAB14, EFNA4, EGFR, ELAVL1, ELAVL4, ELF4, ELF5, EPM2A, EPRS1, ESRRA, FADS3, FAM222B, FBN1, FBXW4P1, FDPS, FERMT2, FGFR1, FLAD1, FOLH1, FTSJ1, FYN,
GAB2, GABRA5, GABRG2, GATA3, GFPT1, GNPDA1, GOLGB1, GRK3, GTF2E2, GUCY1A2, H2AZ2, H2BC5, HMGCS1, HNRNPL, HSPA1A, IFRD2, IKBKE, JMJD6, KAZN, KHDC4, KIF14, KIFBP, KRT31, LAGE3, LPGAT1,
LRIT1, LRRC41, LSR, MACF1, MAPKAPK2, MAPKBP1, MBNL1, MEF2C, NIBAN1, NRAS, NUP133, NUS1P3, PGRMC1, PIK3R4, PLCB3, PLXND1, RAB27A, RAB31, RAI14, RALA, RECK, RPL39L, RPN1, RTL10, SACK1E,
SATB1, SKIC2, SPAG7, STAT5B, TACC2, TGFBR2, TIMM17B, TMCO1, TMEM50A, TOR1A, TXNL4B, UFM1, ZDHHC6, ZMIZ1
